GPR64 knockdown 96h HA1E
Homo sapiens, Enrichr library L1000 Kinase and GPCR Perturbations

Set type: genes differentially expressed after knockdown, knockout, mutation or overexpression of the named gene
Resource: https://clue.io/

Up-regulated or higher (300):
IRGQ, PECR, CEP250, MTNR1B, TRMT112, EGOT, SLC67A1-AS, ZMPSTE24, SLC13A4, NFKB2, SLC37A4, DYM, NECTIN2, ZNF778, MTHFR, SCAND1, DHCR7, CIITA, LSR, CTIF, SLC17A4, TMEM238L, ABCD4, ZFP37, KRTAP1-1,
SMIM7, LINC00474, N4BP2L2-IT2, NOS1, MUSK, ADAM18, MTMR9, SPX, COG5, FCGRT, SLC5A2, FCHSD2, FAM106A, TMEM11, EBF2, IL1R2, CLEC16A, CLEC4E, MRPL33, RAP1B, ZNF419, PRDM10, MEG3, APOO, DZANK1,
SSTR2, IFNA2, DROSHA, CNNM1, DDX1, FEZ1, INPP5D, TM9SF1, ZNF185, PIDD1, POU3F3, CENPU, MRPS18C, FUBP1, BRCA1, PRPSAP1, JAM3, BLTP2, CROCC, PDPR, B4GALT2, CIAPIN1, COASY, RCOR1, GPR39,
CYB5R3, MCMBP, LIF, ZZEF1, MTMR6, MYBPC3, SYNPO2L, GFRA2, B9D2, CDADC1, NBR2, SLC67A2, CRK, TTC31, ST3GAL4, TRIM48, MTERF3, GABRG3, EIF2B5, GPR135, NDUFB11, ZNF556, MLLT3, KLHL24, SLC6A20,
KLF17P1, NKAIN1, LY9, PREP, GDPD5, ULK2, HOXB8, NPTN, PCDHB11, STK10, NAB2, DENND6B, NLK, UTF1, REPS1, TET3, IDE, PAX7, GAPDHS, PPIL6, GTF2A1, KAZN, PCSK7, GLP2R, GGT5,
SIVA1, MIPEP, SLC43A1, GTSE1, BMP8B, CNTFR, NFRKB, DDT, POU4F2, GNS, MYO1A, DND1, NEUROD4, PCNX2, NSD3, LAMA2, DNAH2, PDPK1, B9D1, SYNJ2, PJA1, SERF2, TMX4, H2AC4, SLC25A44,
TACC1, PTPRN2, ST8SIA3, DPM1, BTK, NCAN, RALGPS1, TUBAL3, TAS2R7, ANKRD1, DCPH1, INPP5J, LOC284244, SEZ6L, POLDIP2, POLR2J4, ACOT7, TTR, POU5F1B, CHRND, HRC, CSNK2A2, IFNA6, NFATC3, SSUH2,
MYO7A, IGLV2-23, SLC25A20, DIAPH2, DUSP22, PSMG2, JAK3, GCM1, MKRN3, ELP6, MIP, HERC2P3, PAF1, APEX2, YBX3, DRC11, FNDC4, PPP2R5B, SLC18A3, ERG, TSSK1B, SFRP5, CRYBA1, GINS1, GRIK1,
SESN1, SIGLEC5, ABHD11, LIG3, PHLDB1, TNFAIP1, MORF4L1, ZNF835, RPA4, KRT75, PAFAH1B2, STS, ATP2B3, AFF2, LOC100128640, IFNA21, LYRM9, ATF2, SPAST, VEGFD, ZNF592, AKT2, MLL4, CKM, PSORS1C2,
KLHL29, CREBZF, MRS2, MAP1S, NPHP1, MAGEL2, TBR1, DHX40, FSTL3, ADARB2, RPS6, MCAT, LZTS1, SLC36A1, MFHAS1, NF1, CHD4, MMP27, PROS1, GABPB1, ZC3H7B, LMTK1, SIRT3, GPATCH4, OR2H1,
SLC67A1, ST18, ABHD18, MKRN7P, COX16, KEAP1, COQ8A, ATP13A2, MYL12A, ANKRD36, ZNF443, ZDHHC17, TRPC2, SLC5A7, MYH6, KIF25-AS1, TTTY14, CAPN5, STK32B, FAM110B, ANKHD1, LILRP2, C14orf93, KCNC1, LHFPL6,
NR1I2, FLJ11710, NXT1, RRP7A, TMSB10, CNIH4, BCR, AMPD2, SDF2, DPYSL2, HPGD, MINDY1, FEV, ISLR, ATXN3L, RRAS, KIAA0319L, LOC647070, CCDC87, RNF32, FOXL1, KCNJ13, OR12D2, IFNA10, RAB40AL

Down-regulated or lower (300):
SCNN1G, HDC, GPR37L1, CD207, RPS23, RITA1, SLC1A6, PAGR1, PRUNE2, MAGEH1, CZIB, ABCC9, DDAH2, RASA3, IPO9, ERAP1, DGKE, TCL1B, ROM1, SSH1, VIP, AUH, AMH, OARD1, DOCK9,
ENOX2, EPB41, TOE1, CLBA1, SLC25A30, MKS1, TRBV10-2, FASTKD4, PVT1, KCNN2, TFAM, PSMC3, CCDC81, RSL24D1, PACRG, DPH5, CHRNA6, FKRP, RIOK2, HYAL2, DDX5, COMMD9, CCND3, ACADL, TRPM8,
DBN1, HMGN2, PPEF2, TMCO1, TBC1D22B, PLEKHA8P1, WNT2B, PTGS2, KIRREL1, IQSEC3, GUCA2A, FETUB, ITGB3, CLXN, ZNF41, STK3, TAF6, MUS81, GUF1, EXOG, NR3C1, EDNRB, DESI1, MYO9A, BRIX1,
RAB21, LTA4H, DIAPH3, FGF5, GOSR2, ISG20L2, GLE1, HSPB8, PRY, CDK13, FAM149B1, GZMH, FARSA, PPAN, TMEM121, SYT1, ZNF480, ZNF174, RAG2, LGALS2, PEX11B, CD44, MAP2K3, PRUNE1, TNFRSF14,
ISCA1, LOXL2, CSDE1, LOC728855, PPWD1, H2BC6, CRHR1, MAP3K14, GID4, ZSCAN32, ENY2, LPAR3, ACTG2, STRN, PIAS1, MAGEC3, RASAL2, TMEM214, ZNF395, MAN1A2, CDH15, SLC35B1, ZNHIT2, MYH11, EPB41L4A-DT,
CHM, PSMA1, FBXO24, FAM114A2, ZNF391, ITPKB, DUS4L, APOLD1, RBM34, SSTR5, C1orf21, MED8, GFM1, SZT2, POGK, RPL39, LPL, DTNB, SLC18A2, RBMX, CDC20, MSH4, TIMELESS, VPS13D, SSTR1,
SDC1, EDRF1, ZFP2, PGGT1B, PSPN, MIA3, CCDC33, GRIP1, TJAP1, ATP5PB, KISS1, ZBTB44, TCF25, IRGC, GALT, ZKSCAN4, AQP4, PIGL, DUSP1, DNAJC8, LAG3, ZCCHC4, MPL, GPR75, SFT2D2,
MAGOH, PIGZ, GYG1, RDH11, ANXA11, MANBA, SELENOT, WASHC3, POLR1E, MOCS2, PILRB, FLT3LG, C1orf116, PKD1L1-AS1, ATOX1, GNRH1, FHL1, NPR1, TPH1, STX2, DHX32, MFGE8, GUCY1A2, ARHGAP28, ABCB11,
SURF2, GSDMD, PKLR, IL5RA, CCL11, PURG, RADX, GRB7, HCRTR1, C3orf18, CHRNB4, OBP2A, MYH15, OLR1, SCCPDH, FAM131B, ZNF410, NEK2, PSMA5, SLC20A2, FLT1, MEAK7, IGF2BP3, CEP55, S1PR2,
UCK2, SPARC, CLK4, GIGYF2, HCG4B, MMP26, ITGAX, GPR32, PMEPA1, ECHDC1, ABCC1, CCN1, GTF2B, COIL, BECN1, H2BC10, RBMXL2, KIAA0513, GP5, FLAD1, CSTF2T, HLA-F, SHC1, ALDOA, EN2,
ITGA4, SCGB1D1, S1PR5, NAGLU, RECQL5, ACAP2, AKR1A1, PSMC3IP, HTN3, EPB41L4A, LOC100129250, ZKSCAN3, H2BC7, CENPI, UBE2O, IHH, FANCG, RAD51C, EIF5A2, RAB33A, COX6A1, GBX2, ITPR2, FBXW7, MMRN1,
CA5B, HOXD13, SVIL, DNM3, KIFBP, ADGRV1, GPR107, RPL7, GNAT1, LCOR, OR5I1, ZNF287, SLC5A4, TNFRSF11B, DNASE2, PCYT1A, KCNA3, KCNC2, HS3ST2, MRPS14, LRRC19, ELP4, ZNF549, H1-2, AAAS
